Organism: Homo sapiens
Source: Harmonizome dataset RummaGEO Drug Perturbation Signatures
Set type: drug perturbation
Association: gene-drug perturbation associations by differential expression of gene following drug perturbation
Measurement: gene expression by RNA-seq

Increased expression (978):
AACS, AADAT, AARS1, ABCC9, ABCF2, ABI3BP, ABL2, ACBD3, ACO1, ACTBL2, ACTC1, ADAM12, ADAMTS12, ADAMTS6, ADAMTSL5, ADGRF4, ADM, AFDN, AGRN, AHCTF1, AHI1, AHNAK2, AJUBA, AK4, AK8,
ALDH1L2, ALG2, ALG3, ALPK2, AMOTL2, ANK2, ANKRD1, ANKRD30B, ANKRD34A, ANXA2, AOX1, APBB2, APCDD1L, APTX, ARFGAP1, ARHGAP18, ARHGAP29, ARHGAP39, ARHGEF28, ARMC9, ARMCX2, ARMCX3, ARSJ, ASAH2B, ASB1,
ASCC3, ASNS, ASPH, ASPHD1, ASPNAT, ATIC, ATN1, ATP8B1, B4GALNT1, BAG2, BAIAP2L1, BAIAP2L2, BCAR1, BCAR3, BCAT2, BCL2L2-PABPN1, BCL9, BDKRB1, BET1, BHLHA15, BICD1, BLCAP, BLZF1, BMP2, BMPR1B,
BMS1, BNC1, BOD1, BOK, C14orf132, C14orf39, C1orf122, C1orf53, C1QL4, C2CD4C, C3orf52, C8orf48, CA12, CACNA2D1, CADM2, CAMK2N1, CAMK2N2, CAMSAP2, CASKIN2, CAV1, CAV2, CAVIN1, CBARP, CCBE1, CCDC50,
CCDC74A, CCNO, CCT3, CCT8, CD151, CD163L1, CD276, CD2BP2, CDC37, CDC42BPB, CDC42EP1, CDH2, CDH24, CDH4, CDK14, CDK5R2, CDKN2A, CDR2L, CELSR3, CEND1, CEP15, CEP170, CEP170B, CFAP58, CFAP69,
CFL2, CHCHD4, CHIC1, CHRNA5, CISD1, CLBA1, CLDN11, CLDN12, CLDND1, CLIC4, CLMP, CLOCK, CMKLR2, CNIH3, CNKSR3, CNN3, COASY, COL10A1, COL11A2, COL16A1, COL1A1, COL27A1, COL5A1, COL5A3, COL6A1,
COL6A2, COL7A1, COLEC10, COPA, COPG1, COPS8, CORO1C, CPEB1, CPNE7, CREB3L1, CRIM1, CRK, CRMP1, CRYBG3, CSF3, CSH2, CSPG4, CSRNP2, CSRP2, CTHRC1, CTTN, CTXN1, CUL7, CYB5B, CYB5R2,
CYCS, CYP27B1, CYP51A1, DAB2IP, DAD1, DAPK3, DCBLD1, DCBLD2, DCTD, DCUN1D3, DDAH1, DDR2, DESI2, DHCR24, DHDDS, DHX34, DISP3, DLG1, DLGAP4, DLX1, DMKN, DMPK, DNAH11, DNAH7, DNAJA1,
DNAJA3, DNAJB11, DNER, DNPEP, DOCK4, DOCK6, DPF1, DPYSL3, DSEL, DST, DTNA, DUSP14, DYNC1LI2, DYNC2H1, DZIP1, E2F6, EARS2, EBF2, EBNA1BP2, ECM1, ECPAS, EFNA5, EGFR, EHD2, EIF2S2,
EIF4A2, ELL2, ELMOD1, ELOA, ELOVL4, ELOVL7, EMC7, EML1, EN1, EN2, ENAH, ENPP1, ENPP2, ENTPD4, ENTR1, ENTREP2, EPB41L5, EPHA5, EPOP, EPRS1, ERC2, ERGIC2, ESM1, ETV1, ETV4,
EVA1A, EVC, EXOSC2, EXT1, EYA4, F2RL2, F3, FAM111B, FAM114A1, FAM161A, FAM167A, FAM180A, FAM3C, FARP1, FBLN5, FBXL7, FBXO16, FBXO17, FBXO28, FDCSP, FDX2, FER1L6, FERMT2, FGD1, FGF1,
FGF12, FGF13, FGF5, FILIP1L, FJX1, FKBP10, FKTN, FLNC, FLRT2, FMN2, FMNL2, FN1, FNDC3A, FOXD1, FOXE1, FOXF1, FOXG1, FOXQ1, FRMD6, FRMPD4, FSD1, FST, FZD6, GALNT15, GAREM1,
GARS1, GBX2, GDNF, GFPT1, GFPT2, GIPC1, GJA3, GJD3, GLB1L2, GLI2, GLMN, GLS2, GLT8D2, GMNN, GMPPA, GNG11, GNG12, GNG4, GNPDA1, GNPNAT1, GOLPH3L, GPAT2, GPATCH2, GPC1, GPR176,
GPR39, GPR63, GPRC5A, GPRIN1, GPX8, GREB1, GREB1L, GREM1, GRM8, GRWD1, GSTO1, GTF2IRD1, GUCY1A2, H2BC12, HAO1, HAS2, HAX1, HDAC9, HECTD2, HES7, HM13, HMGA2, HMGXB3, HNF4G, HOMER1,
HOXB13, HOXB6, HOXB7, HOXB9, HOXC10, HOXC11, HOXC13, HOXC5, HOXC6, HOXC8, HOXC9, HOXD4, HOXD8, HOXD9, HRNR, HS3ST3A1, HSD17B14, HSP90AA1, HSP90B1, HSPA12A, HSPA9, HSPB8, HSPD1, HSPE1, HYCC1,
IARS1, ICAM1, IDH3A, IFI16, IFT46, IGF2BP1, IGF2BP3, IGFBP6, IGFN1, IL11, IL12A, IL13RA2, IL22RA1, IL24, IL36B, IL6ST, ILDR1, INHBA, INPP5F, INSYN2B, IPO7, IQCB1, IQCJ-SCHIP1, IRS1, IRX3,
IRX4, ISL1, ISL2, ITGA3, ITGAV, ITPR3, IVL, JPH1, KCNG1, KCNH8, KCNK2, KCNK4, KCNQ3, KCTD4, KCTD8, KDELR2, KDELR3, KDSR, KHDC1, KHDC4, KIAA1549L, KIF21A, KIF3B, KIFBP, KIFC3,
KLHL5, KPNA4, KPRP, KRT33B, KRT34, KRTAP1-5, KRTAP2-3, L1CAM, LAMA1, LAMC1, LAMC2, LAMC3, LAMP3, LAPTM4B, LARP4, LARP6, LAYN, LBX2, LCE1E, LCE1F, LCE2A, LCE3D, LCE7A, LHFPL3, LHX2,
LIMS3, LINC02610, LMAN1, LMBR1, LMCD1, LMLN, LOC102724560, LOX, LOXL2, LPAR3, LPXN, LRATD1, LRIF1, LRIG3, LRRC15, LRRC49, LRRIQ1, LSG1, LTAP1, LTBP4, LURAP1L, LY6K, LYPD6, MANBAL, MANEAL,
MANF, MAP1B, MAP3K9, MARCHF4, MARS1, MAST2, MCC, MCIDAS, MEF2C, MEIS2, MEIS3, MELTF, METTL8, MFAP2, MGARP, MGAT5B, MIA3, MICA, MKX, MLH3, MLPH, MMACHC, MMP1, MMP10, MMP12,
MMP14, MMP16, MMP2, MMP3, MOCOS, MOCS2, MOK, MORF4L2, MOSMO, MPP2, MPP3, MPP4, MPZL1, MRPL50, MRPS2, MRRF, MSANTD3, MSANTD3-TMEFF1, MSANTD4, MSMO1, MSX1, MT2A, MTCL1, MTHFD2, MTX3,
MYBBP1A, MYCBP2, MYH16, MYO10, MYO1B, MYO1E, MYO6, MYOZ2, MYPN, NAA25, NABP1, NAGS, NANS, NAV2, NAV3, NBEA, NCDN, NCKAP1, NCOA3, NDUFAF4, NECTIN3, NEDD4L, NEK11, NETO1, NETO2,
NFASC, NFE2L1, NGF, NKX2-4, NLGN2, NLRP10, NMD3, NOC2L, NOL6, NOL8, NOMO1, NOMO2, NOVA1, NOX5, NPAS2, NPHP1, NPTX2, NQO1, NR2F2, NRIP3, NT5E, NTAQ1, NTM, NTMT1, NXPH4,
OAF, ODR4, OGDHL, OGFOD1, OPCML, OSBPL6, OSGIN1, OTX1, P3H3, P3H4, P4HA2, PACSIN3, PALM2AKAP2, PALS1, PANX1, PAPSS2, PARD3, PARD3B, PARVA, PAWR, PCDH7, PCDHGC3, PCGF2, PDCD11, PDCD5,
PDE4DIP, PDLIM4, PDP2, PDZRN3, PEA15, PELO, PERM1, PERP, PFN2, PGM3, PHF21B, PHLDA1, PHLDA3, PHLDB1, PHLDB2, PIAS3, PIK3C2A, PIP5K1A, PITPNB, PKP3, PLAT, PLEKHG4, PLEKHN1, PLOD2, PLPP2,
PLPP5, PLPPR5, PLS3, PLXNA1, PM20D1, PMM2, PNPLA3, PODXL, POLR1G, POLR3G, POMT2, PON2, POPDC1, POPDC3, POU3F3, PPFIA3, PPFIBP1, PPIAP39, PPP1R3C, PPP2R3A, PPP3CA, PPP4R4, PRDM13, PRDM15, PRDX1,
PRKAA2, PRKCI, PRKG1, PRNP, PROCR, PRPF4, PRRX1, PRSS12, PRTFDC1, PSAT1, PSG2, PSG4, PSG5, PSG7, PSG8, PSG9, PSMB5, PSMC4, PSMD11, PSMD14, PSMD2, PSORS1C1, PSPH, PTPDC1, PTPN13,
PTPN14, PTPN21, PTPRH, PTPRR, PTRH2, PXDC1, PYDC1, QSOX1, RAB22A, RAB23, RAB3B, RAB3GAP1, RAB3GAP2, RABEPK, RAET1G, RAI14, RALA, RAPGEF4, RAPH1, RARS1, RASAL2, RASSF8, RBBP5, RBFOX2, RBPMS,
RCN1, RCN3, RGMB, RGS20, RHBDF1, RHOC, RIMS2, RINT1, RIPPLY2, RMP64, RND3, RNF212, RNF25, RPAP1, RPP25, RPS27L, RTKN, RTL8B, RWDD2B, RXYLT1, S100A13, S100A2, SACK1G, SAMD4A, SATB2,
SBSN, SCG5, SCN8A, SCRN1, SDC4, SEC11C, SEC13, SEC22B, SEC24A, SEC61A1, SEPTIN10, SEPTIN11, SERINC2, SERPINA2, SERPINA9, SERPINB2, SERPINB4, SERPINB7, SERPINE1, SERPINH1, SETBP1, SETD7, SEZ6L2, SGCB, SGCE,
SH2D4A, SH2D5, SH3BP4, SH3PXD2A, SHANK1, SHC1, SHC3, SHOX2, SIM2, SIX2, SIX4, SLC10A6, SLC25A12, SLC25A19, SLC30A3, SLC30A7, SLC33A1, SLC35G2, SLC38A6, SLC38A7, SLC39A14, SLC39A7, SLC3A2, SLC41A1, SLC4A11,
SLC4A2, SLC6A15, SLC6A17, SLC7A11, SLCO4A1, SLIT2, SLTM, SMAD5, SMAGP, SMCP, SMIM15, SMTN, SNAP25, SND1, SNX7, SOCS4, SP5, SPATS2L, SPHK1, SPINDOC, SPIRE1, SPOCD1, SPRED1, SPRED3, SPRR2A,
SPRR2D, SPRY4, SPTAN1, SQSTM1, SRGAP1, SRPRB, SRPX, SRRM3, SS18, SSC5D, SSR3, SSTR5, STAG3, STARD13, STC1, STC2, STEAP1, STEAP1B, STEAP2, STK36, STXBP1, STXBP6, SWI5, SYDE1, SYNJ2BP,
SYT14, SYT7, TACC2, TACR1, TANC1, TARS1, TBL2, TBX15, TBX18, TBX2, TBX3, TCEAL4, TCEAL9, TDO2, TEAD1, TEAD2, TEAD3, TEAD4, TECTA, TENM3, TFAP2A, TFAP2C, TFB2M, TFG, TFPI2,
TGFB2, THAP10, THAP6, THSD4, THY1, TIMP1, TLCD3A, TLCD5, TM2D2, TM4SF1, TM4SF19, TM9SF1, TMEFF2, TMEM132A, TMEM158, TMEM161A, TMEM171, TMEM184B, TMEM196, TMEM200A, TMEM200B, TMEM208, TMEM263, TMEM38B, TMEM39A,
TMEM51, TMEM54, TNFAIP1, TNFRSF12A, TNFSF15, TNIP3, TNNT1, TOMM34, TOMM5, TPBG, TPM2, TPM4, TRAM1L1, TRAM2, TRIM3, TRIM32, TRIM36, TRIM47, TRIO, TRIP10, TRIP6, TRMU, TRNP1, TRPC4, TRUB2,
TSLIG3A, TSPAN12, TSTD2, TTC4, TTLL6, TUBB3, TUBB6, TUFT1, TUSC3, TWF1, TWIST2, TXLNA, TXN2, TXNRD1, TYRO3, TYW3, UACA, UAP1, UBA5, UBA6, UBE3D, UBQLN2, UBXN4, UCHL1, UCK2,
UCN2, UQCC1, USO1, USP40, USP53, UTP25, VAC14, VAX2, VDAC1, VEGFA, VEGFC, VEPH1, VEZT, VGF, WDR19, WDR36, WNK4, WNT5A, WT1, WWC1, WWC2, WWTR1, XDH, XIAP, XPC,
XPNPEP3, YAE1, YAP1, YARS1, YKT6, YWHAG, ZBED6, ZBTB38, ZBTB41, ZBTB6, ZDHHC9, ZFP37, ZFP64, ZFR2, ZIC2, ZIC5, ZNF215, ZNF232, ZNF35, ZNF425, ZNF462, ZNF532, ZNF697, ZNF827, ZSCAN20,
ZSWIM3, ZSWIM4, ZYG11A

Decreased expression (941):
ARHGAP45, PYHIN1, CD82, CA3, RASGRP2, FOXP3, EFHD1, MYO7B, CLSTN1, DUXB, VENTX, LILRA5, PTH2R, KLRD1, GNLY, GATA3, MMD, SVBP, CCNDBP1, CP, KRT13, GRAMD1B, LDB2, SEZ6L, FECH,
AGFG2, GPR15, EVL, KLRC4, HSPA2, SPECC1, KCNAB3, AKAP7, DNAH10, SCML4, CD24, NBEAL2, TFDP1, CTDSPL, PPOX, PAX9, VSIG1, LRRC75A, RASGEF1A, NR4A2, XG, MPST, ADIRF, TMEM86B, SNX22,
CALM3, LIMD2, PVRIG, MPL, TANGO2, GZMA, B3GNT8, ELAPOR1, PRKG2, CTSE, IGF2, LANCL3, ANKRD18A, ARRB2, HBQ1, LMTK1, RCAN3, DGKA, CD36, FCGR3B, FRMD3, ZDHHC3, CR1, SDK1, TNFSF12,
ANKRD13D, NT5M, CCDC42, GNAO1, EMB, OR6N2, MFSD2B, KCNH2, FAM153A, RTKN2, ALAD, GJB6, C19orf33, ZNF831, UROD, GPIHBP1, FAM117A, GP1BA, AKR1C3, SLC38A11, PLXDC1, C5AR1, BMX, VSIG2, SLC5A10,
SLPI, C1QTNF4, ARHGDIB, C1orf162, PLBD1, THEMIS, NATD1, KLRK1, PKN3, ART4, CLXN, UNC13D, STAT5B, F5, DYSF, PRTN3, SERPINF1, EPOR, ARVCF, NPY, ATP8B4, C1QTNF5, MPC2, KLHDC8A, LRMDA,
USP12, SOX6, CXCL10, PRDX2, NSG1, ARHGAP33, HBA1, LTC4S, EREG, IL18R1, TPSD1, PLEKHF2, ABCG1, SUN2, PROC, PLIN4, DUSP12, C11orf21, SMIM29, TMC6, CMTM7, PIP4K2A, AIF1L, TNFSF12-TNFSF13, CYP4F12,
ABCB10, SELENBP1, OSBPL5, TLCD4, DHRS13, MICALL2, LIN7A, ARL4A, GZMM, ADD1, ARSD, NCOA4, TSPO2, MYOM1, IL18, PSTPIP2, ADAM33, CFP, CD300C, PRSS57, OSCAR, ABTB1, FBXO7, CCL5, ALOX5AP,
ERG, RYR1, SLA2, KCNH3, KRT72, S100A9, MAP2K3, FADS2, RBP7, KIR3DL2, FAM110A, MS4A6A, ANKRD9, ARHGEF1, IGFBP2, UROS, CRYGD, USP15, CD37, FCMR, HTR1F, FAM53B, SYT17, ZBTB16, VIT,
SMIM44, LIM2, NAALADL1, RGL4, RAB19, SORBS1, PAQR9, STK10, UPK3A, AK7, NLRP3, PODN, DLC1, PKMYT1, FGD3, RNF123, TCN1, RSPO1, TFF3, S100A12, H2AZ2, KLF2, DEPDC1B, IL6ST-DT, PYCARD,
LCK, ERMAP, AOAH, SEMA4D, UTS2, ASB9, IL17RA, GLDN, IGFBP5, ADCYAP1, MAZ, FGFBP2, GATA1, SLC27A2, FMO4, FUT1, GGTA1, KMT5C, XPO7, SLC24A4, CDKN2D, RBM38, RNASE2, OCM, GDPD5,
TOGARAM2, FCAR, CD101, ZNF395, TMEM170B, PRICKLE1, SLC7A10, NTSR1, BCL11B, FN3K, GFI1B, SYT12, PTGER4, GNGT2, TCEA3, CCNB2, FUT7, SMIM35, PRKAR2B, NHLRC1, FOXO4, MTSS1, CRACDL, PTGDS, ANKRD55,
LRIG1, CHST13, ZFP36L2, CARD9, FZD9, EMID1, MYBL2, NRGN, SPON2, DOK2, NEFL, EPB41, PKN1, CDH11, RILPL2, WDR86, GOLGA8K, TOX4, TRH, FOXJ1, ARL9, NR4A1, RHOF, PLEK2, SLC25A21,
DEF6, SLC6A1, BCAM, KLF6, LOC124905743, NKG7, VAMP5, CTDSP1, HMGB2, TPSAB1, CYP4F3, ARRB1, PRKCQ, HAUS4, TSPO, NFIA, LBR, GNAQ, MDFI, ENTHD1, TBC1D10C, GZMK, ADD2, CEBPA, MINDY4,
ATP10A, RASGRP4, SHC2, GOLGA8M, SELL, CLEC11A, SLC2A1, MYL4, PLPPR3, OR2T8, CCND3, ITK, PLPP4, CXCR1, CDA, CCNE1, SPNS2, JAZF1, GPBAR1, SULT1B1, NCR3, B3GAT1, SLC44A2, SORL1, NHLRC4,
PIGS, NCR1, NOL4L, DAPK2, IGSF9B, SMIM24, CD96, RNASE3, AGO4, EGFL8, GNG2, GPR27, FCER1A, SMIM10, CD244, HMGB1, MMP27, STAC3, COL14A1, SGSM1, ICOS, EFCC1, ATP7B, FRAT1, TNXB,
TFR2, NMU, PTPRJ, SESN3, BSPRY, PIGQ, RNF182, SYNGR1, NME4, SLC2A4, SERPING1, ACKR1, SIGLEC10, FOSB, EFHD2, SLC2A14, KBTBD11, KLRB1, RHCE, ANK1, FAM124B, AGTPBP1, FKBP8, LKAAEAR1, FREM1,
RAB3IL1, TRAT1, NFE2, CDH23, TACSTD2, CRH, SEC14L3, FGFR3, SCGB3A1, SLC22A23, HBB, NINJ2, DEFA4, ANXA3, CR1L, LFNG, PROM1, CRTAM, RFPL2, C16orf54, MYH10, AGTRAP, CA1, SHE, HBA2,
LILRA2, MBOAT2, MXRA5, CTNNBIP1, PLB1, PLEKHG3, SACK1F, FAM178B, CD300LB, CFAP119, CIDEB, GPSM3, MYZAP, TBC1D8, TMSB4X, SLC26A8, PIWIL4, CD3E, DGKD, CYP4F2, ROGDI, GRTP1, RNF175, LUM, RAP1GAP2,
LYL1, CRISP2, CD69, TNFRSF25, TROAP, CD2, ACSBG1, ALOX12, IL2RB, KCNK17, CD6, CD7, MKI67, GDF10, KCNAB2, SUSD1, RASSF1, LOXHD1, INPP5D, SLC4A1, GYPC, TMEM179, CLEC2L, CSTA, CHL1,
ASCL2, CEACAM8, MAP4K1, GMFG, GRK6, UCP2, SPTA1, EPHA1, RHAG, PRKCH, CHAMP1, TMEM131L, GRM2, LCNL1, CST7, DCAF11, WFDC1, GOLGA7B, PRRT4, LGR6, ALAS2, RAB6B, GLYAT, ZFPM1, HBD,
DEFA3, FLACC1, SPI1, STMN3, MOSPD3, TMIGD2, ACADS, ST8SIA6, STMP1, TMEM132C, PI16, DCANP1, MEGF6, KRT1, VSTM1, CPA4, CA2, CCR8, CA4, IFIT1B, FCRL6, TESC, STRADB, FLT4, KLHDC8B,
TAL1, SMIM5, PHOSPHO1, ID4, NLRC5, GIMAP1, TMEM132E, EPCAM, HEMGN, IL32, MACROH2A2, TNS1, FHDC1, RYR3, MMP28, RCAN1, LRCH4, PEMT, PNMA6E, HES6, ORM1, DGKZ, ZNF695, GCA, TACC3,
FCN2, MXD3, ALDH1A1, ITLN1, THRA, SH3BP1, LY86, CD34, ADAMTS3, TLE2, HACD4, CXCR2, CD177, C19orf84, TAFA2, EIF2AK1, FASLG, TSPAN18, ECRG4, HMGN2, FLOT2, HTRA3, RPIA, CCDC68, RNASEH2C,
LXN, KDM7A, RAB44, APOC1, NGFR, PRELID2, GYPE, TUBA1A, PADI4, LAIR2, CDC50B, NCOR2, CORO2A, CRISP3, CCDC28B, LMO2, PLCB2, DGKK, ATF7IP2, LAIR1, KLRF1, LTF, SNCA, ATG16L2, CD40LG,
GKN2, CYTL1, ANKLE1, TMC5, CCDC175, SMOC2, GPR18, PLXND1, SOAT2, COL6A6, GLRX5, IPCEF1, GYPB, ASGR2, ANO7, CNOT6, NECTIN1, FNBP1, AHSP, ARF5, PTGER2, SPATA9, TESMIN, TRIM10, CHPT1,
PLCH2, S100A8, RGS6, BPI, PBX1, GCLC, COL17A1, CCDC146, KLF1, CYFIP2, MFHAS1, CRPPA, LRG1, APOB, XCL2, CEACAM6, TARM1, FCN1, JAKMIP1, KIF20B, PLK1, APOBR, STXBP2, TRERF1, OR10Z1,
IRAK3, MMP8, ZNF492, ITGB2, MTURN, RHOG, ABCA8, NFAM1, UBXN11, PKDCC, CSNK1A1L, C19orf38, TSTD1, ELANE, P2RY1, MACROH2A1, SHISA7, HAGH, CLTCL1, FOXP1, SLC43A1, S100P, PLEKHG1, ZNF385A, IL18RAP,
SLC28A3, OLFML2A, RSU1, PPP2R2B, COL18A1, KRT73, ERVFRD-1, FMNL1-AS1, SMARCD3, DPEP2, HTR3A, CLK3, NUDT1, FAXDC2, CXCL12, ANTXRL, KLRG1, LGALS4, UNC45B, CD302, BLVRB, GRK2, GDF7, APLNR, FZR1,
HMBS, DHFR, GIPC2, TGM3, TMEM91, BLOC1S1, COL6A5, DMTN, MS4A3, SLC18A2, SMAP2, ABTB3, ATP5IF1, TNFRSF1B, SIGIRR, LARGE2, ACSL6, DEFA1B, FRAT2, RAB37, TSPOAP1, CD247, PTH1R, TSPAN2, MPO,
ZNF850, FNDC10, UTF1, CDKN2C, CRISPLD2, MAML3, CMIP, STOM, RIPOR3, TALDO1, CYP4B1, RASIP1, PRUNE2, TTC39C, CEBPD, CDC14A, OSBP2, RET, FABP4, CACNA1H, CTSW, EVPL, MTARC1, TARP, CASTOR1,
FYB1, MS4A4E, CD8A, MAOB, STX11, SH2D1A, R3HDM4, LPO, GPA33, RCVRN, CCNY, FITM1, THBS4, STK32C, MKRN1, E2F2, RXRA, YPEL4, SLC66A2, IGFBP7, MPIG6B, BPGM, TINAGL1, UBASH3A, FES,
KCNQ4, C4BPA, HEBP1, FPR1, ODAD4, GLIPR2, ITGAM, TP53I11, RNF166, VCAN, TIGIT, CALHM6, TRIM58, SLFN14, CCL14, SIPA1, TMC8, TSPAN14, SERP2, RASL11A, TESPA1, FAM13C, CYP4F22, UBXN10, RNF130,
SPATA13, STAB2, FNDC4, OR2W3, EDAR, NMUR1, SMIM1, LPCAT3, TBX21, DOC2B, RBPMS2, LRRC4, TCF7, OTULINL, TTC32, RNF43, AIFM3, ST6GALNAC1, KRT2, HENMT1, LRP5, TTC16, HBZ, ABCA13, EEPD1,
HHEX, GLT1D1, ANKRD22, RFLNB, ALPL, TMEM71, SLC14A1, SLC25A37, VWA1, SLC75A1, SH2D1B, SBK1, ARMH1, PNMA8B, SPTSSB, PECR, PKLR, ST6GALNAC3, MPP7, TFDP2, RETREG1, TKT, AZU1, IL4R, H4C15,
RBBP8NL, TPPP3, BNIP3L, SPNS3, TRIL, IRX1, CEACAM4, IMPA2, APOL4, RFESD, RTN4RL1, BMP5, FRY, PTCRA, PCOLCE2, MEOX1, PIKFYVE, ARHGAP9, WDTC1, GIMAP5, HDAC4, UBAC1, PGLYRP1, PDZD4, MYB,
PCYT1B, MXI1, ADAMTS10, ATP1B2, CHRDL1, KEL, CITED4, CORO1A, RPS6KA1, CYSLTR2, ARHGEF37, DEFA1, ABO, DCP2, ULK2, RIN3, PTK7, ALDH4A1, GPR141, MLC1, S1PR5, PRSS21, DPPA4, CLDN5, PRAM1,
SLC22A16, KLRC3, CMTM2, LYPD2, SLC27A5, CPXM1, GRAP2, OR6N1, HCST, CTSG, CLEC9A, TSPAN17, SERPINB10, SPTB, DUT, VSIR, TET3, EPHB6, TRIM15, P2RY8, MRGPRE, RGCC, ZAP70, TSPAN32, TPSB2,
SYTL4, HID1, YBX2, SMIM43, CES1, SLC25A39, OR52A5, SEC14L4, DAZAP2, LCN2, DNAJA4, IL40, NLRC3, VPS26B, ARHGAP19, C21orf58

Gene set: GSE76425_0_v_12_lenalidomide_human
bmpc mm n/ normal plasma cells disease state bone marrow vs b mm lenalidomide multiple myeloma cells disease state patients bone marrow (RummaGEO, )
Study: GSE76425
Link: https://rummageo.com/term-search?q=GSE76425
